# Cloxacillin (sodium)_COLO 205

Organism: Homo sapiens
Source: Harmonizome dataset Tahoe Therapeutics Tahoe 100M Perturbation Atlas
Set type: drug perturbation
Association: gene-drug perturbation associations by differential expression of gene following drug perturbation
Measurement: gene expression by RNA-seq

Cloxacillin (sodium) perturbation in COLO 205 cell line (Tahoe Therapeutics)

Increased expression (100):
- LMO7 (LIM domain 7)
- DNAJC15 (DnaJ heat shock protein family (Hsp40) member C15)
- SPTBN1 (spectrin beta, non-erythrocytic 1)
- INTS6 (integrator complex subunit 6)
- LRCH1 (leucine rich repeats and calponin homology domain containing 1)
- CYP3A5 (cytochrome P450 family 3 subfamily A member 5)
- DNAJC3 (DnaJ heat shock protein family (Hsp40) member C3)
- COG6 (component of oligomeric golgi complex 6)
- BTBD9 (BTB domain containing 9)
- MYH9 (myosin heavy chain 9)
- HIVEP2 (HIVEP zinc finger 2)
- MGAT5 (alpha-1,6-mannosylglycoprotein 6-beta-N-acetylglucosaminyltransferase)
- SMAD3 (SMAD family member 3)
- CEMIP2 (cell migration inducing hyaluronidase 2)
- VMP1 (vacuole membrane protein 1)
- SHB (SH2 domain containing adaptor protein B)
- FNIP1 (folliculin interacting protein 1)
- AFF1 (ALF transcription elongation factor 1)
- SEC24D (SEC24 homolog D, COPII component)
- DUSP10 (dual specificity phosphatase 10)
- ERRFI1 (ERBB receptor feedback inhibitor 1)
- MBNL2 (muscleblind like splicing regulator 2)
- SIPA1L2 (signal induced proliferation associated 1 like 2)
- SAMD4A (sterile alpha motif domain containing 4A)
- TUFT1 (tuftelin 1)
- PMM2 (phosphomannomutase 2)
- BICRAL (BICRA like chromatin remodeling complex associated protein)
- YAP1 (Yes1 associated transcriptional regulator)
- PRELID2 (PRELI domain containing 2)
- KDM6A (lysine demethylase 6A)
- DST (dystonin)
- RNF43 (ring finger protein 43)
- COPA (coat protein complex I subunit alpha)
- PDZD8 (PDZ domain containing 8)
- C3orf52 (chromosome 3 open reading frame 52)
- ENOX1 (ecto-NOX disulfide-thiol exchanger 1)
- TOX3 (TOX high mobility group box family member 3)
- UBR5 (ubiquitin protein ligase E3 component n-recognin 5)
- OGA (O-GlcNAcase)
- SPRED1 (sprouty related EVH1 domain containing 1)
- NRIP1 (nuclear receptor interacting protein 1)
- AOPEP (aminopeptidase O (putative))
- HDAC4 (histone deacetylase 4)
- FNIP2 (folliculin interacting protein 2)
- ZCCHC7 (zinc finger CCHC-type containing 7)
- BTAF1 (B-TFIID TATA-box binding protein associated factor 1)
- EHF (ETS homologous factor)
- ZNF638 (zinc finger protein 638)
- MLPH (melanophilin)
- RBM26 (RNA binding motif protein 26)
- HELZ (helicase with zinc finger)
- NAMPT (nicotinamide phosphoribosyltransferase)
- OGT (O-linked N-acetylglucosamine (GlcNAc) transferase)
- RBM39 (RNA binding motif protein 39)
- PUM2 (pumilio RNA binding family member 2)
- PHF3 (PHD finger protein 3)
- TMEM39A (transmembrane protein 39A)
- SEC31A (SEC31 homolog A, COPII component)
- TTC3 (tetratricopeptide repeat domain 3)
- SUCO (SUN domain containing ossification factor)
- ESYT2 (extended synaptotagmin 2)
- NAA35 (N-alpha-acetyltransferase 35, NatC auxiliary subunit)
- FHIP1A (FHF complex subunit HOOK interacting protein 1A)
- PAPOLA (poly(A) polymerase alpha)
- CYTH1 (cytohesin 1)
- SDCBP (syndecan binding protein)
- PPP6R3 (protein phosphatase 6 regulatory subunit 3)
- TFG (trafficking from ER to golgi regulator)
- METTL15 (methyltransferase 15, mitochondrial 12S rRNA N4-cytidine)
- ANO6 (anoctamin 6)
- CCNL1 (cyclin L1)
- PLCB1 (phospholipase C beta 1)
- RALGPS2 (Ral GEF with PH domain and SH3 binding motif 2)
- EXT1 (exostosin glycosyltransferase 1)
- NDEL1 (nudE neurodevelopment protein 1 like 1)
- UMAD1 (UBAP1-MVB12-associated (UMA) domain containing 1)
- RUNX1 (RUNX family transcription factor 1)
- LARP4B (La ribonucleoprotein 4B)
- FNDC3B (fibronectin type III domain containing 3B)
- USP12 (ubiquitin specific peptidase 12)
- SEC61A1 (SEC61 translocon subunit alpha 1)
- DPP4 (dipeptidyl peptidase 4)
- CEMIP (cell migration inducing hyaluronidase 1)
- PNPLA7 (patatin like domain 7, lysophospholipase)
- CTBP2 (C-terminal binding protein 2)
- ELOF1 (elongation factor 1)
- USP54 (ubiquitin specific peptidase 54)
- SPTAN1 (spectrin alpha, non-erythrocytic 1)
- EIF2AK3 (eukaryotic translation initiation factor 2 alpha kinase 3)
- LIMCH1 (LIM and calponin homology domains 1)
- PGM3 (phosphoglucomutase 3)
- IMMP2L (inner mitochondrial membrane peptidase subunit 2)
- ATM (ATM serine/threonine kinase)
- DMXL2 (Dmx like 2)
- COG3 (component of oligomeric golgi complex 3)
- HNRNPC (heterogeneous nuclear ribonucleoprotein C)
- EIF4B (eukaryotic translation initiation factor 4B)
- IVNS1ABP (influenza virus NS1A binding protein)
- ARRDC3 (arrestin domain containing 3)
- RALGAPA2 (Ral GTPase activating protein catalytic subunit alpha 2)

Decreased expression (100):
B2M, TPT1, HLA-B, LCN2, GAPDH, PTMA, LYZ, IFI6, ZMYND8, EPSTI1, IFI27, C6orf132, RNF213, LOC102724023, SP100, PLA2G2A, FTL, PKM, XAF1, EGR1, RPL35A, NPSR1, MX2, PERP, TMSB10,
SYNE2, STAT1, SLC38A1, PARP14, ATP1B1, RPL23, IFIT3, TXNIP, ACTG1, RPL34, HLA-C, HLA-A, ENO1, RPL7L1, AREG, NT5C3A, MX1, TSHZ2, RPS6, HLA-E, EIF1, S100A6, PABPC1, IFITM3, EIF2AK2,
MT2A, PGK1, RPL19, HSP90AA1, RABGAP1L, NDRG1, EPCAM, RPS8, TPI1, RPS19, TM4SF1, LIMA1, PMP22, ZFP36L1, UBC, CST3, KRT19, ISG15, RIGI, RPLP1, S100A10, GCC2, GMDS, RPL11, STS,
RPS24, IFIT2, JUN, VDAC1, N4BP2L2, KPNB1, LY6E, DSTN, KLF6, LOC112694756, CTSD, PTGR1, RPL37A, RPL31, RPS27, RPL12, S100A9, RPLP0, ZKSCAN1, YWHAB, RHOBTB3, PRRC2C, S100P, APOL1, RAB7A
